Organism: Homo sapiens
Source: Harmonizome dataset NIBR DRUG-seq U2OS MoA Box Gene Expression Profiles
Set type: drug perturbation
Association: gene-drug perturbation associations by differential expression of gene following drug perturbation
Measurement: gene expression by RNA-seq

Decreased expression (4):
- FBL (fibrillarin rRNA 2'-O-methyltransferase)
- ZNF740 (zinc finger protein 740)
- XRN2 (5'-3' exoribonuclease 2)
- SLC6A4 (solute carrier family 6 member 4)

Gene set: AB-21-VE32_0.01uM
Dose=0.01uM, Nvs-SM2, Splicing modulator targeting RNU1-4, SNRPC, RNU1-3, RNU1-2, RNU1-1 (Novartis, 136598218)
Link: https://pubchem.ncbi.nlm.nih.gov/compound/136598218
